ZIC5
Homo sapiens, CM4AI KOLF21J CRISPRi Gene Perturbation Atlas, Harmonizome

Up-regulated genes (189):
ABCB11 ABCC11 ABO ACKR1 ACTA1 ADAD2 ADAM11 ADRB2 ALKBH7 ANGPTL5 APOA5 ARGFX ARHGAP20 AXDND1 BLTP2 BTBD9 C10orf90 C18orf63 C1orf185 C2CD4B C3orf80 C7 C8orf74 C9orf43 CARS2
CCDC194 CCDC73 CCIN CCN6 CD86 CD8B CDH17 CFAP43 CHRNB2 CIMIP1 CKMT2 CLDN4 CMKLR1 CPB2 CPHXL CTXND1 DCLRE1B DHX37 DLX6 DNAI7 DNASE1L2 DUSP29 EDAR F11 FAM161B
FAM167A FBXL2 FNDC1 FRAT1 FRMPD2 FZD1 GABRA6 GALNTL5 GCM2 GH1 GLYATL1B GMCL2 GMNC GOLGA8K H1-6 HAVCR1 HK3 HMX2 HORMAD1 IL31RA IRF9 ITGA8 KCNA2 KCNE4 KCNF1
KCNH3 KCNK16 KCNK7 KCNMB1 KRT83 KRTAP2-3 LGI1 LILRA6 LITAFD LMNTD1 LOC124906892 LONRF2 LRRC24 LRRD1 LRTM3 LTB4R2 LY96 MAFB MAGI2 MC5R MINDY4B MMP24OS MROH7 MS4A13 MS4A14
MS4A15 MS4A4E MSMP MUC1 MYOT NANOGNB NANOS2 NAT16 NCBP1 NOD2 NRCAM NT5C1B NT5E NXPH4 OLFML2A OPRK1 OR10H5 OR52E4 OR56A3 PARP3 PAX4 PCDHB4 PCDHGA12 PDCD5 PIP4P2
PLCD4 PLCZ1 POU2F3 PPWD1 PRTN3 PTGER2 PTPN7 RAB11FIP3 RAMP3 RASAL2 RASAL3 RBPJL RGL4 RNF183 S100A1 SAMD5 SCN8A SDR16C5 SEC61A2 SEPTIN14 SERF1B SERPINA5 SERPINB11 SLC12A3 SLC22A14
SLC22A7 SLC61A1 SLC6A1 SMCO3 SMIM45 SPATA31G1 SPDEF SPDYE16 SPOCD1 SPX SQOR STX11 SUCLA2 SUN2 SYNJ1 TANC1 TCEAL7 TESMIN THTPA TMCO2 TMEM117 TMEM132C TMEM139 TMEM52B TMEM71
TMOD4 TRDMT1 TRMO TRPV5 UBE2QL1 URAD VWA3A ZC3H11C ZC3H12D ZNF124 ZNF317 ZNF609 ZNRF3 ZZZ3
